Organism: Homo sapiens
Source: Harmonizome dataset Tahoe Therapeutics Tahoe 100M Perturbation Atlas
Set type: drug perturbation
Association: gene-drug perturbation associations by differential expression of gene following drug perturbation
Measurement: gene expression by RNA-seq

Increased expression (100):
HSP90AB1 PABPC1 AKAP12 ERRFI1 CSDE1 HNRNPA2B1 MYH9 OGA MCL1 TRIO GRAMD1B TPM3 TXNRD1 HNRNPU EEF2 KRT18 SMAD3 NPM1 HNRNPA1 ITGB1 SLC2A3 KDM3A KPNA4 PLEC STAT1
CSNK1A1 POLR2A PPP6R3 ADAR XPO1 PYGL CTTN MACF1 EEF1A1 CEP250 PRKDC EIF4B TLN1 SPTBN1 FKBP4 HSPA8 HUWE1 DYNC1H1 RPL3 GNAI3 USP9X ANO6 BNIP3L COPA CHD4
NCAPD2 RNF213 NUMA1 STK4 SPAG9 UBR4 PRPF8 USP34 YES1 SNRNP200 CALM2 FLNA MSH6 SPTAN1 DIDO1 MARCHF4 SFPQ PRKAR1A UBR5 EIF3A HNRNPK DNAJC5 SBNO1 PPP1R15A YWHAE
KDM2A NABP1 RIMKLB IGF1R GIGYF2 ACTN1 APP HNRNPR PUM2 RBM33 ANKRD36 SET INCENP IQGAP1 HSPA5 CLTC ARL5B HERC4 ACIN1 PFKP PTPN11 CTNNBL1 HDLBP ZFC3H1 HIVEP2

Decreased expression (100):
- GAPDH (glyceraldehyde-3-phosphate dehydrogenase)
- TMSB10 (thymosin beta 10)
- EGR1 (early growth response 1)
- MT2A (metallothionein 2A)
- RPL35A (ribosomal protein L35a)
- RPLP1 (ribosomal protein lateral stalk subunit P1)
- RPS8 (ribosomal protein S8)
- RPS19 (ribosomal protein S19)
- RPL23 (ribosomal protein L23)
- POTEF (POTE ankyrin domain family member F)
- ITPR2 (inositol 1,4,5-trisphosphate receptor type 2)
- HSP90AA1 (heat shock protein 90 alpha family class A member 1)
- RPS21 (ribosomal protein S21)
- PFN1 (profilin 1)
- RPS15 (ribosomal protein S15)
- RPS6 (ribosomal protein S6)
- HLA-B (major histocompatibility complex, class I, B)
- RPL37 (ribosomal protein L37)
- RPL37A (ribosomal protein L37a)
- RPL34 (ribosomal protein L34)
- ACTG1 (actin gamma 1)
- FTL (ferritin light chain)
- RPL9 (ribosomal protein L9)
- RPL31 (ribosomal protein L31)
- RPL12 (ribosomal protein L12)
- RPL8 (ribosomal protein L8)
- RPS3 (ribosomal protein S3)
- RPL5 (ribosomal protein L5)
- RPL38 (ribosomal protein L38)
- RPS29 (ribosomal protein S29)
- PTMA (prothymosin alpha)
- RPLP2 (ribosomal protein lateral stalk subunit P2)
- WSB1 (WD repeat and SOCS box containing 1)
- RPL36 (ribosomal protein L36)
- RPL26 (ribosomal protein L26)
- TPT1 (tumor protein, translationally-controlled 1)
- PDE4D (phosphodiesterase 4D)
- RPS10 (ribosomal protein S10)
- YBX3 (Y-box binding protein 3)
- RPS27 (ribosomal protein S27)
- ATP5F1E (ATP synthase F1 subunit epsilon)
- RPL28 (ribosomal protein L28)
- EIF5B (eukaryotic translation initiation factor 5B)
- IFI6 (interferon alpha inducible protein 6)
- ATP1B3 (ATPase Na+/K+ transporting subunit beta 3)
- PRH1 (proline rich protein HaeIII subfamily 1)
- IER3 (immediate early response 3)
- FTH1 (ferritin heavy chain 1)
- RIMS2 (regulating synaptic membrane exocytosis 2)
- OSMR (oncostatin M receptor)
- RPL27 (ribosomal protein L27)
- RPL32 (ribosomal protein L32)
- BPTF (bromodomain PHD finger transcription factor)
- RPL17-C18orf32 (RPL17-C18orf32 readthrough)
- S100A10 (S100 calcium binding protein A10)
- TANC2 (tetratricopeptide repeat, ankyrin repeat and coiled-coil containing 2)
- RPL35 (ribosomal protein L35)
- RPLP0 (ribosomal protein lateral stalk subunit P0)
- RPS17 (ribosomal protein S17)
- MDGA2 (MAM domain containing glycosylphosphatidylinositol anchor 2)
- PPDPF (pancreatic progenitor cell differentiation and proliferation factor)
- MTHFD1L (methylenetetrahydrofolate dehydrogenase (NADP+ dependent) 1 like)
- RPS14 (ribosomal protein S14)
- AKAP9 (A-kinase anchoring protein 9)
- RPS23 (ribosomal protein S23)
- DEK (DEK proto-oncogene)
- RPS13 (ribosomal protein S13)
- THOC2 (THO complex subunit 2)
- S100A11 (S100 calcium binding protein A11)
- RPS24 (ribosomal protein S24)
- HMGB1 (high mobility group box 1)
- ATRX (ATRX chromatin remodeler)
- MYL12B (myosin light chain 12B)
- ASTN2 (astrotactin 2)
- VDAC1 (voltage dependent anion channel 1)
- MAP1LC3B (microtubule associated protein 1 light chain 3 beta)
- AFF3 (ALF transcription elongation factor 3)
- YWHAB (tyrosine 3-monooxygenase/tryptophan 5-monooxygenase activation protein beta)
- MARCKS (myristoylated alanine rich protein kinase C substrate)
- LOC102724023 (glutamine amidotransferase class 1 domain containing 3B)
- PDIA3 (protein disulfide isomerase family A member 3)
- RSF1 (remodeling and spacing factor 1)
- GNAS (GNAS complex locus)
- B2M (beta-2-microglobulin)
- RPS12 (ribosomal protein S12)
- RPS27A (ribosomal protein S27a)
- SEC61G (SEC61 translocon subunit gamma)
- RACK1 (receptor for activated C kinase 1)
- SEPTIN7 (septin 7)
- WWOX (WW domain containing oxidoreductase)
- ERO1A (endoplasmic reticulum oxidoreductase 1 alpha)
- PPIG (peptidylprolyl isomerase G)
- CDK2AP2 (cyclin dependent kinase 2 associated protein 2)
- RPS16 (ribosomal protein S16)
- ATP5F1B (ATP synthase F1 subunit beta)
- RPL36A (ribosomal protein L36a)
- RPS20 (ribosomal protein S20)
- LDHB (lactate dehydrogenase B)
- TUBA1B (tubulin alpha 1b)
- LAMTOR5 (late endosomal/lysosomal adaptor, MAPK and MTOR activator 5)

Gene set: Carbamazepine_NCI-H23
Carbamazepine perturbation in NCI-H23 cell line (Tahoe Therapeutics)
